NEUROD1 DEFICIENCY MOUSE GSE6030 CREEDSID GENE 639 DOWN
Mus musculus (genes given as human orthologs), ChEA3 benchmark signatures

Content: genes that go down after a single transcription factor is knocked out, knocked down or overexpressed (GEO study)

Genes (393):
FAM120AOS, KPNA2, SEC23A, NEUROD1, EMC2, MDH1, SET, RAB6A, LAPTM4A, CKB, CDHR1, PROM1, CCND2, CDH2, YWHAQ, PGK1, HIF1A, ATXN10, RPL4, ATP6AP2, NALF1, KIF5C, ATP6AP1, SPCS2, UBE2E3,
NREP, VCP, HSP90AB1, SNAP47, UQCRC2, CSE1L, CADM1, FLNB, XPO1, CASP7, ANP32E, LRRC58, HNRNPK, ATP5PB, AKIRIN1, RPS2, NPTN, SRSF9, PGRMC1, PBRM1, RGS2, NDFIP1, HNRNPA2B1, ATP2B1, HNRNPA0,
CSDE1, RHEB, TCEAL9, HMGN5, UPF3B, TRIM36, EIF1, EN2, TUBB2B, RAB11A, NAE1, SKP1, RPS18, QDPR, ATP6V1A, HMGB3, DCAF13, HSD17B12, NAP1L5, PRDX1, TRAPPC2, CFDP1, LGALSL, HNRNPH2, NUP58,
GDI2, PDE6G, SRSF5, TVP23B, MRPL39, VBP1, WDR7, SUMO2, GLOD4, TMX1, PPP1CA, CHTOP, APBB1, PTGES3, CNTN1, NPM1, BEX2, UBA2, GPM6A, PPIB, CTBP1, DNAJC8, RPLP0, USP46, UBA3,
PSMA3, BNIP3L, CCNL1, NDUFV3, TPH1, UBE2E1, SCG2, RPL19, RND3, PSMD14, GPBP1, HNRNPAB, ADNP, ARMCX3, SELENOT, NRN1, FOS, CDC42, P4HB, CTCF, PDCL, CACYBP, ACTG1, STRAP, NDUFA1,
PSMC2, DNAJC12, GNB3, CAPZA1, BZW1, UFSP2, NAP1L1, WSB1, SERBP1, DHX15, MATR3, NME2, FABP7, EEF1G, METTL9, ATP6V0E2, SLC6A15, METAP2, ACTR2, CTNNA1, MXRA7, HECTD1, BEX1, HACD1, RAP1B,
PABPC1, ATP5F1B, CIAO2A, LRRC40, SLC35E3, CDH11, ID4, PCBP1, CCT6A, LUC7L3, H2AZ1, KLHL9, MPP4, JMJD1C, ANXA5, SMIM13, ESM1, RPL6, TCP1, RWDD4, SALL1, EXTL2, HMGN3, ITM2A, CMPK1,
FKBP3, CDKN1C, RAB1A, EZH2, DNAJC7, HSPA8, SLC4A10, CNBP, HAX1, SRSF3, DDX17, TSPAN3, SAR1B, POLR2G, KCTD12, CALM1, CAPZA2, OAT, FEM1B, HNRNPU, HMGCS1, CCT2, ZFAND6, KPNA3, PPP1CC,
CTNNB1, SNAP25, NBEA, H3-3A, SORL1, C1D, MDH2, PFN2, PPA1, MREG, LARP4, IMPA1, MAT2A, TUBA1A, SAG, RAN, PPP4R2, HSP90B1, YWHAB, PCNP, LRRTM2, LSM14A, PPP2R1A, ACTR3, LDHA,
GPRASP3, OAZ1, AKR1A1, PRKAR2B, NLK, SFPQ, RTN4, HMGN1, NAP1L4, CHORDC1, XIST, TUBA1B, RBMXL1, SLC25A3, HDAC2, MORF4L2, EPC2, VTI1B, EGR1, HSPA5, FUBP3, BAG1, IPO7, NEDD4, VDAC3,
UQCRB, MED19, EIF3A, DPYSL3, SRSF10, ARMCX2, ELMOD2, PURB, CCT5, ATP5MK, DMXL2, NEUROD4, CALM2, ATP6V0C, SLC5A3, RPL3, DDX3X, PJA2, ATP5MC3, NME1, FTH1, SNX2, VAMP7, SLC25A4, GCH1,
ATP5PD, EID2, RPL7, STRN3, TFDP1, NDUFB5, ODC1, PPP1CB, DEK, RTN3, HACD3, CSTF2T, CD81, SRSF6, TOR1AIP2, ANP32B, ABCA4, DMD, PPP2CA, EIF4A2, API5, ATP5F1A, CD164, YWHAZ, SARAF,
ARL1, ZRANB2, TENT5C, MACROH2A1, SUMO1, RBBP7, FEN1, CSNK1A1, PLEKHB1, NDUFA9, ZIC5, DNAJC9, ACAT2, PSMC6, OTX2-AS1, NCKAP1, TRAPPC8, PSIP1, PTMA, MTPN, F2RL1, LAPTM4B, RBM3, MSANTD4, PCNA,
RPL15, FAM204A, DDC, ATP6V0D1, GPAT3, HSPD1, FUS, SNX17, OTX2, STMN1, SCP2, HPRT1, CPLX4, TRA2A, CKS1B, COL8A1, TPM4, RRM2, GOLGA7, EDNRB, PPA2, EFEMP1, G3BP2, DDX5, SRSF1,
EIF3E, NSFL1C, MORF4L1, NAA50, PPIA, TBC1D32, NDN, CLCN3, DNAJA1, IRS1, PSMB4, CHGB, SLC17A6, AP3S1, ATP6V1D, CAT, HNRNPA3, PARG, CETN2, IK, ZBTB18, NUDCD2, PDE6C, PAIP2, GCSH,
SEPTIN7, EIF3F, HSP90AA1, TCEAL8, PEBP1, CCT7, SPTSSA, TPI1, HARS1, COPB2, GLO1, MRFAP1, RHOQ, MMD, TMA7, RPL13A, ACAT1, TMEM165
